Set: propafenone-2871
Species: Homo sapiens
Database: Harmonizome dataset CMAP Signatures of Differentially Expressed Genes for Small Molecules
Set type: small molecule perturbation
Association: gene-small molecule associations by differential expression of gene following small molecule perturbation
Measurement: gene expression by microarray

Increased expression (97):
- SERPINE2 (serpin family E member 2)
- STUM (stum, mechanosensory transduction mediator homolog)
- SLC10A2 (solute carrier family 10 member 2)
- ATM (ATM serine/threonine kinase)
- FN1 (fibronectin 1)
- CRYGC (crystallin gamma C)
- CTNS (cystinosin, lysosomal cystine transporter)
- MARK4 (microtubule affinity regulating kinase 4)
- DNASE1 (deoxyribonuclease 1)
- BAIAP2 (BAR/IMD domain containing adaptor protein 2)
- TEP1 (telomerase associated protein 1)
- ZNF286A (zinc finger protein 286A)
- RNFT1 (ring finger protein, transmembrane 1)
- PLEKHG3 (pleckstrin homology and RhoGEF domain containing G3)
- ERCC2 (ERCC excision repair 2, TFIIH core complex helicase subunit)
- SLC9A7 (solute carrier family 9 member A7)
- COL3A1 (collagen type III alpha 1 chain)
- PLXNC1 (plexin C1)
- ATP2B4 (ATPase plasma membrane Ca2+ transporting 4)
- NPFFR1 (neuropeptide FF receptor 1)
- LOC644450
- HSF2BP (heat shock transcription factor 2 binding protein)
- MAOA (monoamine oxidase A)
- XRCC6 (X-ray repair cross complementing 6)
- COL19A1 (collagen type XIX alpha 1 chain)
- SFRP4 (secreted frizzled related protein 4)
- SHFL (shiftless antiviral inhibitor of ribosomal frameshifting)
- FRMD8 (FERM domain containing 8)
- ARHGEF6 (Rac/Cdc42 guanine nucleotide exchange factor 6)
- TNFAIP2 (TNF alpha induced protein 2)
- PSG1 (pregnancy specific beta-1-glycoprotein 1)
- C8ORF60
- TBKBP1 (TBK1 binding protein 1)
- MFGE8 (milk fat globule EGF and factor V/VIII domain containing)
- ST3GAL2 (ST3 beta-galactoside alpha-2,3-sialyltransferase 2)
- RALGAPA1 (Ral GTPase activating protein catalytic subunit alpha 1)
- GINS4 (GINS complex subunit 4)
- ZNF652 (zinc finger protein 652)
- CALML3 (calmodulin like 3)
- GFI1 (growth factor independent 1 transcriptional repressor)
- SDS (serine dehydratase)
- MOB1A (MOB kinase activator 1A)
- AZGP1 (alpha-2-glycoprotein 1, zinc-binding)
- OCLM
- IL21R (interleukin 21 receptor)
- LINC00597 (long independently transcribed non-coding RNA 597)
- PSD3 (pleckstrin and Sec7 domain containing 3)
- HFE (homeostatic iron regulator)
- SIGLEC7 (sialic acid binding Ig like lectin 7)
- PLIN2 (perilipin 2)
- CPQ (carboxypeptidase Q)
- EFNB3 (ephrin B3)
- DPF3 (double PHD fingers 3)
- SYN2 (synapsin II)
- ST8SIA3 (ST8 alpha-N-acetyl-neuraminide alpha-2,8-sialyltransferase 3)
- MAGEA3 (MAGE family member A3)
- TUBA3C (tubulin alpha 3c)
- ZNF528 (zinc finger protein 528)
- SPEG (striated muscle enriched protein kinase)
- PON3 (paraoxonase 3)
- SSPN (sarcospan)
- SCLY (selenocysteine lyase)
- DNAAF1 (dynein axonemal assembly factor 1)
- DOK4 (docking protein 4)
- RNF125 (ring finger protein 125)
- AGAP2 (ArfGAP with GTPase domain, ankyrin repeat and PH domain 2)
- GRM7 (glutamate metabotropic receptor 7)
- OR2B6 (olfactory receptor family 2 subfamily B member 6)
- DIO2 (iodothyronine deiodinase 2)
- SUZ12P1 (SUZ12 pseudogene 1)
- RGS2 (regulator of G protein signaling 2)
- DLK2 (delta like non-canonical Notch ligand 2)
- NR3C1 (nuclear receptor subfamily 3 group C member 1)
- B3GNT3 (UDP-GlcNAc:betaGal beta-1,3-N-acetylglucosaminyltransferase 3)
- LIPF (lipase F, gastric type)
- GNL3L (G protein nucleolar 3 like)
- HCFC1 (host cell factor C1)
- GFER (growth factor, augmenter of liver regeneration)
- LOC647070
- MAP2K5 (mitogen-activated protein kinase kinase 5)
- RBPMS (RNA binding protein, mRNA processing factor)
- REC8 (REC8 meiotic cohesin complex component)
- SRCAP (Snf2 related CREBBP activator protein)
- SPTB (spectrin beta, erythrocytic)
- ADAM23 (ADAM metallopeptidase domain 23)
- RPS4Y1 (ribosomal protein S4 Y-linked 1)
- TMEM63A (transmembrane protein 63A)
- MAGEA6 (MAGE family member A6)
- HERC5 (HECT and RLD domain containing E3 ubiquitin protein ligase 5)
- CDH6 (cadherin 6)
- TMEM144 (transmembrane protein 144)
- FZD9 (frizzled class receptor 9)
- FBLN1 (fibulin 1)
- KLHL20 (kelch like family member 20)
- C11orf16 (chromosome 11 open reading frame 16)
- SPTBN1 (spectrin beta, non-erythrocytic 1)
- NPC1 (NPC intracellular cholesterol transporter 1)

Decreased expression (99):
ACADS, ACADSB, ACSF2, ACTG2, ACTL8, ACTR3B, AKT2, ALDH3B1, ANXA2P3, BBS10, BFSP1, CCDC85C, CENPT, CLN6, CPOX, CRY2, DLEU2, DNALI1, DNMT3A, EHHADH, EPPK1, FAM169A, FAM86C1P, FBRS, FBXL2,
FBXL6, FLT4, FOXRED2, FPGS, GPR19, GSTA4, GTF3C5, H2BC4, H3C2, H4C4, H4C5, H4C6, HOXC13, HSD17B1, HSD17B11, HTR1E, IFT70A, IL17RA, INF2, INPP1, KANSL1L, LGALS3BP, LHPP, LMNB1, LSM14B,
MAP9, MEIS2, METTL16, MGC12488, NBEAL2, NLRX1, NPM3, NUBP2, NUP62CL, OSMR, PCDHB8, PCOTH, PEX26, PHEX, PLEKHO2, POLR1F, POMT2, PTPRU, QSER1, RANBP17, RASSF1, RETN, RFXAP, RNF2, RRAGB,
RWDD3, SEC22A, SENP7, SIRT6, SLC9A1, SLC9A2, SMPD2, SPRYD7, STK25, TH, TLN1, TMA16, TMEFF1, TMEM120B, TMEM53, TRIM25, TTC28, USP27X, VPS39, YY2, ZKSCAN3, ZNF480, ZNF532, ZNF74
